Set: SQSTM1_OE_GDS2653_651_human_IMR-32 neuroblastoma cells
Species: Homo sapiens
Database: Harmonizome dataset GEO Signatures of Differentially Expressed Genes for Gene Perturbations
Study: GDS2653
Link: http://www.ncbi.nlm.nih.gov/geo/query/acc.cgi?acc=GDS2653
Set type: gene perturbation
Association: gene-gene associations by differential expression of gene A following perturbation of gene B
Measurement: gene expression by microarray

Increased expression (290):
AACSP1, AANAT, ADAM21, ADAMTS4, ADCY3, AGO3, AIFM2, AMIGO1, ANG, ANKRD33B, AP1S1, APH1B, ARHGAP18, ARHGEF17, ARID1A, ARK2C, ART3, ATF7IP2, AVPI1, BAX, BBOX1-AS1, C6, C6orf132, CAPN8, CASP10,
CBR1, CCL4, CD163L1, CDK5R2, CDKAL1, CEACAM21, CELA1, CEP72, CLC, CLIP4, CLUL1, COG7, COQ10A, CORO6, CSNK1G1, CST4, CST9L, DARS2, DDIT3, DDIT4L, DEFB123, DGCR5, DIO3, DNM3OS, DOK5,
EIF3C, EIF4A2, EMB, ENG, ERICH3-AS1, ETV1, EVA1A, EWSR1, FAM131B, FAM178B, FAM86C1P, FERMT3, FGFBP3, FLVCR1-DT, FOXD2, FTX, GAA, GABRG2, GAS8-AS1, GCGR, GGT5, GH1, GLT1D1, GNL3LP1, GOLGA8B,
GPR137C, GPR52, GSTT4, GSX2, GTF2A1L, GTF2H2B, GZMK, H19, H2BC8, HCN3, HEATR5A, HEXD, HMX1, HNRNPU, HOGA1, HOOK1, HOXB9, HS3ST4, HTR2B, IER3IP1, IFI44, IGKV3-20, IGLC1, IGSF11, IL10RB,
IL13RA1, ING4, INSC, INTU, IQCC, ITGA3, ITM2B, ITPR3, KATNIP, KCNJ12, KCNJ6, KCNS3, KDM7A, KIAA1755, KLRA1P, KRABD2, KRABD3, KRT2, KRT3, L3MBTL3, LGI2, LHX4-AS1, LINC00293, LINC00299, LINC00343,
LINC00632, LINC00641, LINC00656, LINC00838, LINC01000, LINC01425, LINC02961, LOC100128653, LOC100130051, LOC100131655, LOC100131763, LOC100132319, LOC100134445, LOC100190986, LOC100288181, LOC100288893, LOC100505474, LOC100505478, LOC100506974, LOC101060553, LOC101926975, LOC101929064, LOC101929718, LOC283516, LOC284014,
LOC285074, LOC285692, LOC339593, LOC339685, LOC440982, LOC441454, LOC728613, LOC729296, LONRF3, LPL, LRRC37A2, LRRC74BNL, LYRM9, MAGEA10, MAGEA8, MALAT1, MAS1, MATCAP1, MBLAC1, MED11, MIAT, MIR124-1HG, MIR21, MIRLET7D, MMP14,
MMP3, MRPL18, MT-CO1, MT-CO3, MT-ND2, MT-ND6, MTFR2, MUC19, NBAT1, NKX2-2, NPTN-IT1, NQO1, NR2C2, NRBP2, OGFRP1, OR3A3, OR51E1, OR5E1P, OR6W1P, P2RX7, P2RY4, PABPC5, PCDHB5, PCDHGB5, PCED1B,
PDP2, PIAS3, PILRB, PIRT, PKDCC, PLA2G4F, PLEKHA6, PLEKHG4, PPT2, PRKXP1, PRNT, PROK1, PRRG1, PTPRN, RAB11FIP5, RAB12, RELB, RGR, RORB, RPL7AP9, SCAMP1-AS1, SCLY, SCP2D1, SCUBE2, SEMA4C,
SEPTIN12, SHANK3, SHISA6, SHROOM2, SHTN1, SLC16A2, SLC22A14, SLC25A10, SLC26A10P, SLC27A3, SLC30A10, SLC32A1, SLC41A3, SLC5A4, SLC7A5P2, SMG1P5, SNHG12, SNHG3, SPAG17, SPOCK1, SPRR2C, SPRR2G, SQSTM1, ST20, STAC2,
SUOX, TAF15, TAF1A-AS1, TARBP1, TAS2R41, TEDDM1, TEX29, TM4SF4, TMEM117, TMEM178A, TMEM192, TMEM92, TMPO-AS1, TPSB2, TRA2A, TRIM16, TRIM50, TRPM2-AS, TSHB, TULP2, USP32P2, USP35, VHRT, WNT8A, WRN,
XPC, ZFP3, ZNF155, ZNF202, ZNF211, ZNF302, ZNF321P, ZNF334, ZNF468, ZNF564, ZNF571, ZNF717, ZNF883, ZSCAN1, ZSWIM5

Decreased expression (194):
ACAN, ADAMTS12, ADAMTS14, ALMS1P1, ANKRD60, APOLD1, ARHGDIA, ASB16-AS1, ASPSCR1, ATG4D, ATN1, ATP1A3, ATP8B3, ATXN2L, B3GAT3, B9D2, BBS5, BCO2, BEGAIN, BEST1, BFSP2-AS1, BRMS1, C3P1, CALHM3, CALR,
CDH17, CGA, CHAD, CITED4, CNTFR, CPEB2, CPS1, CT55, CTAGE1, CTXN1, CYB5R2, CYLC2, CYP11B1, DGAT1, DLX6, EFNA2, ENDOD1, ENPP7, EPCIP-AS1, EPN1, ERVV-1, FAM223A, FITM1, FLJ16124, FUOM,
GAL, GBX1, GNAS, GP1BA, GPRC6A, GPRIN1, GPX5, GSG1L, GSK3A, HAO1, HERC2P3, HOXA2, HP, HPGDS, HSF1, HSPA14, HUS1B, HYAL4, IFT70A, IGFBP4, IL9, INE1, INTS1, IPO13, IRF1,
ISLR, KCNK2, KIF19, KIF2B, KREMEN1, KRT17P5, LCN12, LINC02860, LOC100134822, LOC101926928, LOC101927766, LOC101927769, LOC101928134, LOC101928298, LOC101928751, LOC101928940, LOC101929116, LOC101929413, LOC153684, LOC154761, LOC284912, LOC286437, LRRC56, LZTR1, MAGEC2,
MAP1LC3A, MAP3K14, MAPK8IP1, MAPRE3, MARS2, MATK, MCF2L-AS1, MEG3, MEGF11, MINDY4, MLKL, MLX, MRPL2, MSI1, MYRF-AS1, NCR3, NFAM1, NGFR, NLRC4, NLRP2, NPY6RP, NXF3, OR2W1, OR3A2, OR5P2,
OVCH1-AS1, PAIP2B, PCDH12, PCDHGA1, PDC, PEX12, PITRM1-AS1, PKP3, PLA2G12B, PNPLA7, POLDIP2, PPP1R9B, PPP2R5D, PQBP1, PRKACA, PRPH2, PTH1R, PTMS, PTPRU, RAB11B, RAC3, RAMP2, ROPN1B, RPL27, RRP8,
SEH1L, SERTAD1, SERTAD3, SH2D4B, SH3BGRL3, SHISA4, SIGLECL1, SIX2, SLC16A9, SLC25A32, SLC2A11, SLC7A14, SLITRK2, SPATA2L, SPRN, SPTBN2, SUPT6H, SYNPR-AS1, SYP, TAF1L, TAS1R1, TBC1D10B, TFAP2C, TFAP4, TGIF2LY,
THNSL2, THY1, TIMP4, TMEM140, TMEM204, TRAM1L1, TSGA10IP, TTR, TTTY11, UGT2B28, WNT7B, XAGE-4, XKR4, ZBTB6, ZNF235, ZNF322P1, ZNF439, ZNF528, ZNF852
